Silenced gene: TUBGCP3
Species: Homo sapiens
Database: CM4AI KOLF21J CRISPRi Gene Perturbation Atlas, Harmonizome

Up-regulated genes (280):
EIF2B5 SNTA1 ZC3H11A TMPRSS9 TMEM201 KLF5 IDNK DAZL ACTA2 GJB7 VWA2 ITPRIP SAMD13 LRRIQ3 TCEANC MED26 GPR139 MON1A ZNF557 RELL2 ZBTB45 HYKK KITLG NCAN PLPP6
LRP10 PAQR7 ADGRB1 IGSF10 SYNM USP19 HMGCL DOK1 VN1R1 RADIL HIF1AN SOX15 BTBD6 MTREX SH3PXD2A REEP4 RAB30 HPGD PPARGC1A PCDHB4 PFDN5 SYTL3 NKAIN3 SYNE3 SPHKAP
ATL1 SLC22A2 USH2A EFHB KCNE5 FCGRT RAB32 TMT1B EFNA5 FSD2 RGS2 SNCB DNAL4 SAYSD1 EPHA2 B4GALT7 KCNB1 LRRTM1 LRRC7 SLC5A12 ZNF600 NECAB3 C8orf58 PTPRQ BMPR1B
SEC14L2 ZBTB49 CYP39A1 SIDT2 EDNRA FIGNL1 RNF31 POLQ ZNG1C ACP4 PWWP2B CACNG2 LDHAL6A FAM178B TCEANC2 PLAU EDDM13 TYRO3 INHA HS3ST3B1 PLEKHA4 MYO1F UBE2QL1 ARL10 KIF24
LIPH LRRK1 ETV7 VIPR2 ATP1A3 DNAI7 SELENBP1 ARID5B C11orf68 FRZB H3C4 RASD2 SARM1 ELP4 SERTAD3 BAIAP2 LPL ITPKB NFS1 SMIM47 CCNA1 ENO3 ANO1 BLZF1 CCL26
DNAH3 ZCCHC24 RARRES1 MMAA ZNF514 CASZ1 KMT5C CEP19 ZNF200 SLC44A4 MINDY4 SLC10A7 GYPE RASL11A SMARCD3 C22orf23 SYCP3 OR6A2 IKBKG CH25H INA SLC22A1 CREB3L4 CACNB1 ZNF524
PNLIPRP2 NAT9 ANGPTL4 CNTN5 ARPC4 FJX1 DOCK2 TEX52 C9orf40 ATF5 RPRM ZNF776 RPH3A FCGBP ZFHX4 RBP2 FAM114A2 PYDC1 FTCD KBTBD7 H4C11 GUCY2C EPHA8 MADD ZMYND15
CCDC172 RNF38 TRIM68 COMMD3 KLHL8 CDK3 CRYAB ZNF26 PRRG3 APOLD1 ATP4A BTN2A2 AJAP1 RIC1 STEAP1 PLXNA2 LAT2 PITPNM1 IQCC NEK1 MOB3C ERMARD RASAL2 NPPC GUCY1B1
ZNF180 COQ10B SYNDIG1L STARD8 TUBB4A TIGD5 PUS10 FUT8 HHLA1 KNDC1 AGPAT2 ERMAP IGSF11 PROK2 SEC14L1 LOC102723564 CD72 PROKR2 CDH18 ISOC1 CNNM1 GTF2H1 FAM81B PKDCC AMPH
LRRC45 IER3IP1 ESRRG MATN4 ISLR2 IPO8 SOD2 CPN1 MLKL NOL4 PHKG1 RP2 TNFRSF21 TMEM50B DMRTA1 MUC19 LLGL1 SEC31B CBARP MAFK PABPC5 MISP3 ARHGAP11B SVEP1 SOX30
FSIP1 C11orf42 ZNF25 SPMIP2 UNC93B1 ETFRF1 LYPD1 CRYGS JMJD7 IL27RA SLC39A4 PLAC9 MAPK8IP1 TANGO2 FICD VPS37D PBLD SCML1 SMPD2 CLDND2 TSHR NOMO3 KCTD13 N4BP3 ZBTB16
CUX1 GPX3 APLP1 ZNF546 CDC42BPG
